Gene list: Cefepime
Species: Homo sapiens
Database: Enrichr library LINCS L1000 Chem Pert Consensus Sigs
Set type: genes differentially expressed after treatment with a drug or compound
Resource: https://maayanlab.cloud/sigcom-lincs/#/Download

Up-regulated or higher (245):
CAPZA2, MRPL20, RCHY1, COA3, PSMA6, MRPL48, SIX2, CDC20, PLAC8, CLEC3B, PKM, POP4, RUVBL1, PNKP, TACC3, NAV3, NEFH, STOML2, TIMM17A, TPRKB, VCAM1, SLCO4A1, TEFM, NDUFS6, PAK1IP1,
GNMT, AK1, SIRT3, PCOLCE, DENND1B, CCT5, SUMO3, MRPL13, IMP3, SNRPB, SLC25A16, FUT1, DEGS1, FGG, ADK, TPI1, ANGPT1, EGLN3, RAB20, TFR2, TXNDC9, TIMP3, ALG5, NSL1, NPTX2,
C4BPA, FBXO28, ARHGAP29, CGRRF1, MPC1, TRPS1, PFDN4, MRPS18A, DLC1, PIEZO2, HAL, GADD45GIP1, TGFBI, FOXD1, COPS4, FKBP4, POLR3K, ABCG1, UGCG, AIMP1, PRDX2, TRMT5, CP, SPON1, PSMC6,
TMEM14B, IFT46, SIX1, LPL, GPRC5C, SNRPG, TMEM100, COMP, SRP72, PMF1, ATP2B2, MED20, CDCA3, CASD1, DHDDS, SRM, HMGB3, SCAND1, RRP15, HOMER2, GTF2A2, LYZ, MED28, SNRNP25, FZD2,
SLC26A2, POLD2, CDKN2C, MRPS12, ORC4, ARL5A, EXT1, SELENOW, EVI2A, ZBTB18, MGAT2, RTN2, CLTA, CHIC2, ZKSCAN7, PLEKHF2, HAX1, TMEM126B, ADSL, LSM6, SAP30, HOXC10, INTS12, RPL39L, LIN7C,
RPA3, NFATC3, SERPINF1, MRPS16, AKR1C2, CENPB, FASTKD3, RACGAP1, MRPL12, COX7A1, CKS1B, HEATR3, SAC3D1, LYPD1, EEF1A2, TBCC, NREP, CXCL1, SNRPE, GTF3A, TRAPPC2L, RBX1, CNPY3, PHLDA1, ZNF586,
MRPS2, HOXB6, PPP1R14B, CPB1, UCP2, ZNF415, EXPH5, PEG10, GAS2, POP7, PPP1R3C, ETFA, ERH, CGA, TIMM9, CD1B, IMPA2, RANBP1, APOC1, RWDD1, PSMB5, DSE, TCIM, MEA1, HOXC6,
COX7A2, MRPS28, NNMT, DTYMK, SFTPB, DUSP12, BRIX1, PSMA3, STUB1, C4BPB, ILF2, SRP9, POLE2, GPER1, TDO2, MAEA, MRPL9, LGR4, PLIN2, NVL, MAD2L1, YIF1A, MRPL46, BMPR1A, NAT1,
COMMD8, PCOLCE2, AZI2, IMP4, THBS1, ITGAE, PAPSS2, ADGRF5, RARRES2, MT1M, HOXB2, SDC2, EEF1E1, CXCL2, MRPL2, LAMP5, FCER1A, CLC, PYCARD, CDKN3, CD1E, INHBB, TIMM8B, CA12, GPR88,
PSMA2, SGCE, RAPGEF5, CD36, ALOX5AP, RAN, PPP2R3C, LSM4, ANOS1, DCTN3, LSM5, ZNF544, PEX2, TMPRSS3, SAR1B, LPAR1, PBK, CLEC4A, PAEP, CNIH4

Down-regulated or lower (246):
SPINT2, AQP1, FOXO3, CCNG1, KRT6B, CDKN1A, CLCN3, MMP7, NRN1, SLC67A1, DENND2D, BTG2, GNAS, GPR137B, POU2AF1, RAD23B, NINJ1, CD200, CAST, RNF167, PDZK1IP1, GDF15, SELL, ABLIM1, CRYBG1,
SCG5, LAMP3, PFKFB3, USP11, KLHL24, DDIT4, S100A7, GABARAPL1, PCDH9, AK4, CLIC4, ID4, ADD3, ADAMTS1, MAGEA3, OGN, PABPC4, MSN, DNTT, VAMP1, ZFAND5, TFPI2, PACSIN3, ZBTB38, SERPINB2,
PRUNE2, RCN1, MT2A, LTA4H, RRP12, JAG1, ERAP2, GSDME, JCHAIN, CCDC47, HLA-B, NRCAM, ABAT, DIAPH2, BBX, NTRK2, MT1H, OLFM4, PLSCR4, GRIA2, CSRP1, SLC7A1, MME, KCNJ16, CHRDL1,
LYN, SERINC5, TGFA, MT1X, SIRPA, NDRG2, MT1HL1, BCL6, SERPINB4, SEL1L3, TIE1, KRT6A, PBX1, DIRAS3, LAMC1, FCGBP, GOLGA8H, KIF5C, IFI27, PSMD2, ARID5B, CXADR, RND3, TDRD7, KRT13,
GPNMB, BMP6, TNFSF10, DPEP1, SAT1, CLCA2, RIPK2, SNX1, CDH3, MYH11, KDM3A, PSAP, REG3A, COL14A1, EMP1, GM2A, TFF1, KRT14, IDH1, SCN3A, FAM171A1, ABCC1, ALDH1A3, CSGALNACT1, TACSTD2,
APOL1, DLST, GABRP, DUOX2, MT1G, PDE8B, AHCYL1, IGFBP6, UBE2H, PEG3, KLF4, TNFAIP2, KLF2, TMOD1, GYPC, CEBPB, GBP1, FBXL12, TNFAIP3, GLG1, C1S, SPP1, MSL1, GSDMB, AKAP12,
SRSF5, SORBS2, CASP10, PDE4B, CIAO3, KRT5, NDRG1, PNISR, NT5E, KRT19, MYH10, LGR5, ALCAM, IRS2, RSRP1, DDX42, PODXL, MMRN1, FOSB, IFI16, PLBD1, MAGEA6, DRC9, MAFF, SOX17,
ECPAS, FUCA1, UTRN, PNMA1, SGK1, CNN1, SNCA, DEFA6, AKR1B10, FNDC3B, KRT15, PDIA3, SERINC3, KRT81, PSIP1, SCPEP1, CRABP1, HEXB, KRT17, GOLGA8A, PAK1, RNF130, ZFP36L2, SPINK2, SPRR3,
MAOA, RARRES1, TOX, SERPINB5, NPDC1, IL13RA2, GALNT12, SPARC, GRN, TARBP1, CAV1, NTS, GSTK1, IGFBP5, CYFIP1, DPYSL3, TKT, PRNP, ITGA6, FXYD3, STAT1, PADI2, ANXA1, WLS, JUN,
RGS5, ID1, TLE4, UCHL1, RBMS1, MKNK2, AREG, VCL, EFCAB14, RGS4, GNAI1, MEF2C, VLDLR, ATP1A1, PAQR6, C1R, SFRP1, SRPX, OAT, LGMN, PCYOX1L
